Gene set: AA-44-BX20_10uM
Species: Homo sapiens
Database: Harmonizome dataset NIBR DRUG-seq U2OS MoA Box Gene Expression Profiles
Description: Dose=10uM, 1-[2-[4-[[5-(4-Methoxyphenyl)pyrimidin-2-yl]amino]phenyl]ethyl]piperidine-4-carboxylic acid (Novartis, 16129187)
Link: https://pubchem.ncbi.nlm.nih.gov/compound/16129187
Set type: drug perturbation
Association: gene-drug perturbation associations by differential expression of gene following drug perturbation
Measurement: gene expression by RNA-seq

Increased expression (16):
- TIMM8B (translocase of inner mitochondrial membrane 8 homolog B)
- RPL34 (ribosomal protein L34)
- RPL28 (ribosomal protein L28)
- RPLP1 (ribosomal protein lateral stalk subunit P1)
- NUDC (nuclear distribution C, dynein complex regulator)
- CDC20 (cell division cycle 20)
- LGALS1 (galectin 1)
- RPL35A (ribosomal protein L35a)
- MYL6 (myosin light chain 6)
- RPS28 (ribosomal protein S28)
- RUVBL2 (RuvB like AAA ATPase 2)
- TNNT1 (troponin T1, slow skeletal type)
- SRP14 (signal recognition particle 14)
- STOML2 (stomatin like 2)
- C19orf33 (chromosome 19 open reading frame 33)
- RPS5 (ribosomal protein S5)

Decreased expression (22):
- HLA-B (major histocompatibility complex, class I, B)
- NDN (necdin, MAGE family member)
- YARS2 (tyrosyl-tRNA synthetase 2)
- ERH (ERH mRNA splicing and mitosis factor)
- NOL11 (nucleolar protein 11)
- GCLM (glutamate-cysteine ligase modifier subunit)
- DDX5 (DEAD-box helicase 5)
- BCAP31 (B cell receptor associated protein 31)
- PNPO (pyridoxamine 5'-phosphate oxidase)
- AFDN (afadin, adherens junction formation factor)
- FOSL2 (FOS like 2, AP-1 transcription factor subunit)
- STMN1 (stathmin 1)
- TMED10 (transmembrane p24 trafficking protein 10)
- NSUN4 (NOP2/Sun RNA methyltransferase 4)
- ARF1 (ARF GTPase 1)
- CSTB (cystatin B)
- RTF2 (replication termination factor 2)
- CD164 (CD164 molecule)
- HDAC1 (histone deacetylase 1)
- HNRNPM (heterogeneous nuclear ribonucleoprotein M)
- DDB1 (damage specific DNA binding protein 1)
- PCBP1 (poly(rC) binding protein 1)
